Organism: Homo sapiens
Source: Harmonizome dataset LINCS L1000 CMAP Signatures of Differentially Expressed Genes for Small Molecules
Set type: small molecule perturbation
Association: gene-small molecule associations by differential expression of gene following small molecule perturbation
Measurement: gene expression by L1000 assay

Increased expression (142):
- 1060P11.3
- AAMDC (adipogenesis associated Mth938 domain containing)
- ABCA8 (ATP binding cassette subfamily A member 8)
- ADA (adenosine deaminase)
- ADH1B (alcohol dehydrogenase 1B (class I), beta polypeptide)
- ADI1 (acireductone dioxygenase 1)
- AGT (angiotensinogen)
- ALDH5A1 (aldehyde dehydrogenase 5 family member A1)
- AMFR (autocrine motility factor receptor)
- AOC3 (amine oxidase copper containing 3)
- AQP1 (aquaporin 1 (Colton blood group))
- ASPN (asporin)
- BAG2 (BAG cochaperone 2)
- BLNK (B cell linker)
- C1QTNF3 (C1q and TNF related 3)
- CA12 (carbonic anhydrase 12)
- CADM1 (cell adhesion molecule 1)
- CCL8 (C-C motif chemokine ligand 8)
- CCN2 (cellular communication network factor 2)
- CD24 (CD24 molecule)
- CD36 (CD36 molecule (CD36 blood group))
- CD46 (CD46 molecule)
- CD9 (CD9 molecule)
- CERS6 (ceramide synthase 6)
- CFD (complement factor D)
- CILP (cartilage intermediate layer protein)
- COBLL1 (cordon-bleu WH2 repeat protein like 1)
- COL11A1 (collagen type XI alpha 1 chain)
- COL14A1 (collagen type XIV alpha 1 chain)
- COL1A1 (collagen type I alpha 1 chain)
- COL4A5 (collagen type IV alpha 5 chain)
- COL6A1 (collagen type VI alpha 1 chain)
- COMP (cartilage oligomeric matrix protein)
- CRIM1 (cysteine rich transmembrane BMP regulator 1)
- CSRP2 (cysteine and glycine rich protein 2)
- CST3 (cystatin C)
- CTSG (cathepsin G)
- CTSV (cathepsin V)
- CTSZ (cathepsin Z)
- CXCL8 (C-X-C motif chemokine ligand 8)
- CYBRD1 (cytochrome b reductase 1)
- DHRS2 (dehydrogenase/reductase 2)
- DMTF1 (cyclin D binding myb like transcription factor 1)
- EFEMP1 (EGF-like fibulin extracellular matrix protein 1)
- EGR1 (early growth response 1)
- EPCAM (epithelial cell adhesion molecule)
- EPHA3 (EPH receptor A3)
- ERBB4 (erb-b2 receptor tyrosine kinase 4)
- ETNPPL (ethanolamine-phosphate phospho-lyase)
- F13A1 (coagulation factor XIII A chain)
- FABP4 (fatty acid binding protein 4)
- FBLN1 (fibulin 1)
- FHL1 (four and a half LIM domains 1)
- FMO2 (flavin containing dimethylaniline monoxygenase 2)
- FRY (FRY microtubule binding protein)
- G0S2 (G0/G1 switch 2)
- GASK1B (golgi associated kinase 1B)
- GATM (glycine amidinotransferase)
- GLUL (glutamate-ammonia ligase)
- GOLGA8A (golgin A8 family member A)
- GPC4 (glypican 4)
- GPM6A (glycoprotein M6A)
- GPX3 (glutathione peroxidase 3)
- GRB14 (growth factor receptor bound protein 14)
- GSN (gelsolin)
- GSTM3 (glutathione S-transferase mu 3)
- GULP1 (GULP PTB domain containing engulfment adaptor 1)
- GZMB (granzyme B)
- HLA-DMA (major histocompatibility complex, class II, DM alpha)
- HMGN5 (high mobility group nucleosome binding domain 5)
- HSD11B1 (hydroxysteroid 11-beta dehydrogenase 1)
- IER3 (immediate early response 3)
- IFI27 (interferon alpha inducible protein 27)
- IFIT1 (interferon induced protein with tetratricopeptide repeats 1)
- IFITM1 (interferon induced transmembrane protein 1)
- ISG15 (ISG15 ubiquitin like modifier)
- ITGAV (integrin subunit alpha V)
- ITM2A (integral membrane protein 2A)
- LAMA3 (laminin subunit alpha 3)
- LCN2 (lipocalin 2)
- LEF1 (lymphoid enhancer binding factor 1)
- LRRC17 (leucine rich repeat containing 17)
- LTBP1 (latent transforming growth factor beta binding protein 1)
- MAN2B1 (mannosidase alpha class 2B member 1)
- MFAP5 (microfibril associated protein 5)
- MMP9 (matrix metallopeptidase 9)
- MXRA5 (matrix remodeling associated 5)
- MXRA7 (matrix remodeling associated 7)
- MYCN (MYCN proto-oncogene, bHLH transcription factor)
- MYO5C (myosin VC)
- NOS3 (nitric oxide synthase 3)
- NUP210 (nucleoporin 210)
- PHKB (phosphorylase kinase regulatory subunit beta)
- PIK3R1 (phosphoinositide-3-kinase regulatory subunit 1)
- PLBD1 (phospholipase B domain containing 1)
- PLIN1 (perilipin 1)
- PLS1 (plastin 1)
- PRKAR2B (protein kinase cAMP-dependent type II regulatory subunit beta)
- PTGDS (prostaglandin D2 synthase)
- PTN (pleiotrophin)
- REEP1 (receptor accessory protein 1)
- REEP5 (receptor accessory protein 5)
- RNASET2 (ribonuclease T2)
- RPIA (ribose 5-phosphate isomerase A)
- RRAGD (Ras related GTP binding D)
- S100A9 (S100 calcium binding protein A9)
- SCG2 (secretogranin II)
- SCGB2A2 (secretoglobin family 2A member 2)
- SCNN1A (sodium channel epithelial 1 subunit alpha)
- SDHAF3 (succinate dehydrogenase complex assembly factor 3)
- SELENOP (selenoprotein P)
- SEPTIN6 (septin 6)
- SERPINF1 (serpin family F member 1)
- SFRP4 (secreted frizzled related protein 4)
- SH3BGR (SH3 domain binding glutamate rich protein)
- SH3BGRL (SH3 domain binding glutamate rich protein like)
- SLC1A3 (solute carrier family 1 member 3)
- SORL1 (sortilin related receptor 1)
- SPARCL1 (SPARC like 1)
- SPON1 (spondin 1)
- SPRR1A (small proline rich protein 1A)
- SPRR2B (small proline rich protein 2B)
- SYNGR3 (synaptogyrin 3)
- TCFL5 (transcription factor like 5)
- TFF3 (trefoil factor 3)
- TGFBR3 (transforming growth factor beta receptor 3)
- THBS4 (thrombospondin 4)
- TKTL1 (transketolase like 1)
- TMBIM6 (transmembrane BAX inhibitor motif containing 6)
- TMT1A (thiol methyltransferase 1A)
- TNC (tenascin C)
- TPD52L1 (TPD52 like 1)
- TPSAB1 (tryptase alpha/beta 1)
- TPSB2 (tryptase beta 2)
- TSPAN1 (tetraspanin 1)
- TSPAN13 (tetraspanin 13)
- TSPAN7 (tetraspanin 7)
- TTC3 (tetratricopeptide repeat domain 3)
- TYROBP (transmembrane immune signaling adaptor TYROBP)
- WASF1 (WASP family member 1)
- WLS (Wnt ligand secretion mediator)
- XIST (X inactive specific transcript)

Decreased expression (81):
ABCF3, ABL1, ACLY, ADGRG2, AKR1B1, ANPEP, AOPEP, BAG3, BASP1, BTBD3, C2CD5, CCNA2, CCNB2, CD163, CDC25B, CNOT7, COA3, CRK, CSE1L, CTBP2, DDIT4, DKK1, DLK1, DNAJB1, EIF6,
ELF5, EZH2, FADS1, FGFR2, FGG, FOSL1, GABRE, GARS1, GLOD4, GLRX, GPX2, HK1, HMGCS1, HMOX1, HSPA8, IRS2, KIFBP, KLF4, KRT81, LDLR, MAFF, MID1, MRPL15, MYO10, PCNA,
PDGFA, POU2AF1, PSMB2, PSMD11, PSMG1, PSPH, PTX3, RAE1, RTCB, SCAND1, SDC4, SERPINB9, SLC16A3, SMC4, SRGN, TARS1, TCN1, TFAP2C, TIMM17B, TIMM9, TIPARP, TLE4, TRAM2, TRAPPC3, TXLNA,
TXNRD1, TYMS, UBE2C, USP1, USP22, XBP1

Gene set: BRD-K92571446_WZ-3105_HS578T_24_h_0.12_um
